Organism: Homo sapiens
Source: Harmonizome dataset NIBR DRUG-seq U2OS MoA Box Gene Expression Profiles
Set type: drug perturbation
Association: gene-drug perturbation associations by differential expression of gene following drug perturbation
Measurement: gene expression by RNA-seq

Increased expression (1):
- DNAJC28 (DnaJ heat shock protein family (Hsp40) member C28)

Gene set: AE-38-EW02_0.01uM
Dose=0.01uM, Apoptosis Inducers;NF-kappaB (NFKB) Activation Inhibitors;5-HT3 antagonist;Apoptosis Inducers;NF-kappaB (NFKB) Activation Inhibitors;5-HT3 antagonist (Novartis)
